Organism: Homo sapiens
Source: Enrichr library RNAseq Automatic GEO Signatures Human
Set type: genes differentially expressed between conditions of a GEO RNA-seq study

Up-regulated or higher (250):
EPHB1, ARHGAP25, EXOC3L2, LAMB1, TRIB1, SOX9, SLC2A3, PCDH7, SIGLEC15, STING1, SERTAD4, DUSP7, FAM174B, ARHGAP30, NR2F2, PLK3, UBALD2, TIMP1, FOS, IGDCC4, TGM2, SMAD3, NBR1, FOXD1, EVA1A,
PMAIP1, DPF3, STX1A, SPOCK1, PDE4B, GFPT2, CH17-8C20.5, CHRNA9, PCDH1, IER3, PTTG1IP, CST6, BACH2, ITPRIP, ETV4, FAM43A, S100A16, SYNJ2, COL13A1, CDH5, NPAS2, VCL, KHDRBS3, NETO1, CAMK2N1,
WFDC3, KBTBD11, CNRIP1, RNF149, TBX3, ANO1, C10orf55, PIK3CD, GMFG, TMOD1, CACNA2D4, NTSR1, BCAR3, CPA4, PLSCR1, TM4SF1, AGO2, CNIH3, CRIM1, CTSB, SOWAHC, PLEK2, HMGA2, PITPNC1, CDYL2,
PLAU, OLIG2, PHLDA1, MYCT1, IFNGR2, ETV1, SLC25A37, THBS1, CCN1, EGR1, PLXNA2, NEDD9, PHC2, GLRX, ISG20, ARHGEF28, CLEC2B, NKX3-2, PRDM1, SH2B3, KIAA1549L, IRF2, VGLL3, PPP1R18, IGFBP4,
UBASH3B, HOXB3, MT2A, WNT5B, KLF9, ETV5, MAML3, TRIB2, IL17RD, DLC1, ITGA2, KLF2, PRKCE, SPRY2, MARCHF4, LAT, FOSL1, MAST4, MAP3K7CL, DNMBP, DOK5, NIBAN2, PRDM8, PDLIM4, TNS4,
RUNX1, MLPH, AC093724.2, FJX1, RBMS2, ARHGAP31, ETV6, EPHA4, ADAM19, NMNAT2, EGFR, UNC5A, CALCOCO1, TMEM87B, SPRED2, CTNNBIP1, PSMD10P2, CTHRC1, WWTR1, PLAT, KRT18, STARD13, SMIM29, HOXB2, RP11-705C15.2,
RFTN1, FRMD4A, AMOTL1, GLI3, BCL2, SYNE3, RHOF, ABTB1, IER2, ME3, MAFF, ARHGDIB, RASA3, TMEM204, CASS4, OAF, FBXO32, DUSP5, RFX8, EZR, TRBC2, GNG11, IGF1R, AMIGO2, BMP6,
ITGB5, ADAMTS17, REPS2, CATSPER1, PMEPA1, ABLIM2, RHEBL1, WIPF1, TBC1D4, ARHGAP22, INHBA, NTRK1, NNMT, CSF2, FMNL1, GPA33, SVIL2P, ELK3, WDR45, ARPP21, TGFBI, DCLK1, SLCO2A1, RASGRF1, KLF6,
HTR1D, SORBS2, PTPRE, HES1, WNT7A, BHLHE40, NEDD4L, MICD, SHROOM2, ANKRD1, MICAL2, C1QTNF1, EDN1, KISS1, HECA, NRG3, CAV1, TMEM154, TPBG, KDSR, IL18, RP11-61L23.2, LMO2, CORO2B, SH3TC2,
SH3KBP1, SPRY4, ARHGEF18, TNFSF15, ANKH, ESM1, MGLL, GOLT1A, ZFP36L1, NLRP3, MYC, ITPRIPL2, IRF2BP2, HMGA1, SLC35F3, ROBO4, FRMD5, CCND1, SLC20A1, PIK3CG, CHST2, CCN2, TLR4, PXN, EMP1

Down-regulated or lower (250):
ABCA13, ABCG4, ACKR3, ACTG2, ADAMTS1, ADAMTS15, ADGRG1, AFF2, AJUBA, ALOX5, AMER1, AMOT, AMPH, ANKRD52, AQP1, AR, ARSD, ARSI, ASXL3, ATOH8, ATP1A2, ATP2B2, ATP2B3, BDKRB2, C1QTNF2,
CA12, CA2, CA8, CAP2, CCKBR, CCND2, CD200, CDC25A, CDCA7L, CDH1, CDK15, CELSR1, CEP85, CFAP251, CGN, CGNL1, CHAF1B, CLIC3, CMKLR2, CPSF1P1, CRISPLD2, CSPG4, CTTNBP2, CX3CL1, DACT1,
DCHS2, DDIT4, DDR2, DGKG, DHRS2, DIRAS1, DIXDC1, DLX3, DNAJA4, DNMT3B, DPYSL5, E2F2, E2F8, EDA, EDN2, EGF, EMC3-AS1, EPB41, EPB41L3, EPHA5, ERBB3, EYA1, FAM13C, FGF11, FGF21,
FGFR2, FGFRL1, FHIP1A, FIBIN, FKBP9, FLG, FLRT1, FNBP1, FOXS1, FRMPD1, FSTL3, FUT1, GAS7, GASK1A, GDF11, GLI1, GLP2R, GPER1, GPRASP2, GPRC5B, GRIN2B, GSE1, GSR, GYG2, H1-1,
H3C14, H3C15, HAS3, HECW1, HKDC1, HRCT1, HSPA12A, HSPB8, HTR2A, HTT, HUNK, IFIT1, IGSF11, IL22RA1, INHBE, JAKMIP2, KCNA1, KCNA2, KCNC1, KCNH2, KIAA0040, KSR2, LCTL, LDLRAD4, LGI3,
LHX4, LHX6, LIMCH1, LZTS1, MAGED1, MAP1A, MAP2K6, MCM10, MCM4, MED12L, MLLT11, MPP1, MPP2, MSI2, MYB, MYOCD, MYT1, NDRG2, NEBL, NEFL, NFE2, NOTCH3, NQO1, NR4A3, NREP,
NRG4, ORC1, PALLD, PALM3, PARP2, PCDH17, PCDH18, PCDHB16, PCDHB18P, PCDHB5, PCDHB8, PDLIM1, PEG3, PER3, PIK3R3, PLCE1, PLCXD1, PLD1, PLEKHH3, PLPPR4, PPARG, PPM1E, PPME1, PPP1R16B, PRKD1,
PSAT1, PSPH, RAB11FIP1, RAB15, RAB3A, RAB7B, RAD54L, RAET1G, RAET1L, RARG, RASAL1, RASD2, RASSF4, RCAN2, RCOR2, RDH12, RGS7BP, RHBDL3, RIPOR2, RP11-480I12.9, RTL9, SAMD11, SEPTIN3, SFRP4, SHISAL1,
SKIDA1, SLC12A8, SLC22A23, SLC6A9, SLC7A3, SLC9A3P2, SLITRK3, SMAD9, SNTB1, SORL1, SOX2, SPECC1, SRXN1, SSBP2, STON2, STOX2, STYK1, SV2A, SYBU, SYT2, TBX10, TBX5, TEF, TENT5B, TET1,
TEX19, TGFB3, TMC5, TMEM100, TMEM132E, TMEM178B, TMEM37, TMEM40, TMEM63C, TNFRSF9, TNIK, TRIM16, TRIM16L, TRIM6, TUB, TUBB4A, ULBP2, VANGL2, WNT7B, ZBED3, ZHX2, ZKSCAN2, ZNF467, ZNF827, ZSCAN31

Gene set: Bulk U2Os Small Molecules GSE120222 1
Study: GSE120222
